CA-84-IJ41_0.1uM
Homo sapiens, Harmonizome dataset NIBR DRUG-seq U2OS MoA Box Gene Expression Profiles

Dose=0.1uM, 3,4-Dichlorophenylbiguanide, Cell Adhesion Inhibitors;5-HT3 Receptor agonist targeting HTR3B, HTR3C, HTR3D, HTR3E (Novartis, 151947)

Link: https://pubchem.ncbi.nlm.nih.gov/compound/151947
Set type: drug perturbation
Association: gene-drug perturbation associations by differential expression of gene following drug perturbation
Measurement: gene expression by RNA-seq

Increased expression (44):
NDUFA11 APRT GNG5 MYL2 RPL32 PPDPF RPS15 RPL18A RPL31 RPLP2 ATOX1 ASXL1 FBXW5 KRT18 NDUFB10 CDC20 RPLP0 TIMM8B KRT81 S100A2 MFGE8 RPL18 RPS5 MLF2 EIF5AL1
MAPKAPK2 RPL37A FAU PAFAH1B3 SSNA1 TNNT1 POLR2E NDUFA9 SNRPA KRT17 CRYAB BOP1 CASP10 P4HB CKLF IPO4 COX8A TAGLN HSPB1

Decreased expression (25):
- DHRS2 (dehydrogenase/reductase 2)
- SRSF4 (serine and arginine rich splicing factor 4)
- DYNLT3 (dynein light chain Tctex-type 3)
- POC1A (POC1 centriolar protein A)
- SRSF9 (serine and arginine rich splicing factor 9)
- MPHOSPH9 (M-phase phosphoprotein 9)
- TMEM14B (transmembrane protein 14B)
- RPL4 (ribosomal protein L4)
- GALNT10 (polypeptide N-acetylgalactosaminyltransferase 10)
- CDR2 (cerebellar degeneration related protein 2)
- STMN1 (stathmin 1)
- TRIAP1 (TP53 regulated inhibitor of apoptosis 1)
- KRIT1 (KRIT1 ankyrin repeat containing)
- ZMPSTE24 (zinc metallopeptidase STE24)
- CCNL2 (cyclin L2)
- TLN1 (talin 1)
- POLR2M (RNA polymerase II subunit M)
- DCTN5 (dynactin subunit 5)
- CEP55 (centrosomal protein 55)
- FAM3C (FAM3 metabolism regulating signaling molecule C)
- XPO1 (exportin 1)
- SPC25 (SPC25 component of NDC80 kinetochore complex)
- SP100 (SP100 nuclear body protein)
- ST13 (ST13 Hsp70 interacting protein)
- SAP18 (Sin3A associated protein 18)
